# CRCGN012_HEPG2_24H:M01

Organism: Homo sapiens
Source: Harmonizome dataset Carcinogenome Chemical Perturbation Carcinogenicity Signatures
Set type: small molecule perturbation
Association: gene-small molecule perturbation associations by differential expression of gene following small molecule perturbation
Measurement: gene expression by L1000 assay

vinyl acetate 41.2 um perturbation at 24 h in HEPG2 (Carcinogenome)

Increased expression (29):
CCL2 TIAM1 C2CD2 ABCC5 STK10 P4HTM PPARG INPP4B NOTCH1 PEX11A RRS1 SLC75A1 MOK GPATCH8 IKZF1 KLHL9 PAF1 SOCS2 TLR4 LPAR2 LCN2 NFATC4 VPS28 ADAT1 LEP
TNMD MAST2 SATB1 CHN1

Decreased expression (19):
- ST6GALNAC2 (ST6 N-acetylgalactosaminide alpha-2,6-sialyltransferase 2)
- ADI1 (acireductone dioxygenase 1)
- CCNB2 (cyclin B2)
- DHRS7 (dehydrogenase/reductase 7)
- FBXL12 (F-box and leucine rich repeat protein 12)
- HERPUD1 (homocysteine inducible ER protein with ubiquitin like domain 1)
- CNDP2 (carnosine dipeptidase 2)
- CDC20 (cell division cycle 20)
- FBXO7 (F-box protein 7)
- GDF15 (growth differentiation factor 15)
- HLA-DMA (major histocompatibility complex, class II, DM alpha)
- RNF167 (ring finger protein 167)
- GNAS (GNAS complex locus)
- EIF5 (eukaryotic translation initiation factor 5)
- CASP7 (caspase 7)
- CDKN1B (cyclin dependent kinase inhibitor 1B)
- USP6NL (USP6 N-terminal like)
- PTK7 (protein tyrosine kinase 7 (inactive))
- ERC2 (ELKS/RAB6-interacting/CAST family member 2)
